# Ishikawa H3B-5942 Standard Care GSE115608 1

Organism: Homo sapiens
Source: Enrichr library RNAseq Automatic GEO Signatures Human
Set type: genes differentially expressed between conditions of a GEO RNA-seq study

Up-regulated or higher (250):
ABCA2, ABCC1, ADAMTS12, ADAMTS9, ADGRG1, ADGRL1, AEBP1, AHCY, AHNAK, AKT1, ANKRD9, ARHGDIA, ARID1A, ATN1, ATP5MC2, B3GALT6, B4GALNT4, B4GALT1, B4GALT5, BARX1, BCR, BDH1, BLTP2, BMP8A, BOK,
C6orf132, CAD, CAMKK2, CAPN15, CD320, CD81, CEBPB, CENPB, CLUH, CNNM3, COL2A1, COLGALT1, CREBBP, CSNK1G2, CUEDC1, CYBC1, CYC1, DAG1, DDX56, DEAF1, DIS3L2, DLX2, DOK7, DOT1L, DPP9,
DUS1L, DVL1, EEF1G, EEF2, EIF3B, EIF4G1, ELF3, EPPK1, ESRRA, F8A3, FAM171A2, FAM43A, FAM89B, FBLN1, FBRSL1, FRMD8, FZD5, GADD45G, GADD45GIP1, GCN1, GNA11, GOLGA3, GPI, GPR27, GPSM1,
GTF2IP13, GTPBP3, H1-10, H2AX, HAPSTR1, HEXD, HGH1, HK2, HNRNPAB, HSPG2, HTRA3, HTT, IER5L, IFRD2, IGFBP2, ILF3, IMPDH1, IPO4, IRAK1, IRF2BP2, IRF2BPL, IRGQ, ITPR3, JUND, KAT6B,
KAZN, KCNK15, KHSRP, KIF1A, KLF13, KMT2D, LARGE2, LARP1, LPCAT1, LRP3, MARCKS, MARVELD1, MAVS, MAZ, MEX3D, MKNK2, MLLT6, MLXIP, MSX1, MTCL2, MUC16, MYBBP1A, MYBL2, MYC, NARF,
NBEAL2, NBL1, NCLN, NCOA4, NCOR2, NCS1, NDST1, NDUFAF8, NENF, NHERF1, NR2F6, NRTN, NSMF, NT5DC2, NUP210, NXPH4, ODC1, OGFOD3, PABPC4, PEDS1-UBE2V1, PGAM5, PGPEP1, PIM1, PKN1, PLPP2,
PLXND1, PODXL2, POLE, POMK, PPP1R14B, PPP2R2C, PPRC1, PRDM11, PRPF19, PRRC2A, PRRC2B, QSOX2, RAB11FIP3, RABL6, RAI1, RALGDS, RAPGEFL1, RCC2, RHEX, RIMS4, RNF187, RNPEPL1, RPL3, RPS18, SAMD1,
SAPCD2, SBF1, SCARB1, SCNN1A, SDF4, SELENOO, SH3BP2, SIGMAR1, SIPA1L3, SKI, SLC16A3, SLC19A1, SLC1A5, SLC25A23, SLC2A1, SLC35F6, SLC39A3, SLC47A1, SLX1A, SNRNP200, SNX27, SORBS3, SOX12, SOX17, SPEN,
SREBF1, SRRM2, SSBP4, SSU72, STEAP3, STK11, STRN4, TACSTD2, TBC1D9B, TLE5, TLNRD1, TMEFF1, TMEM109, TMEM120B, TMEM238, TMEM259, TOM1L2, TOMM40, TPRN, TRIM16, TRIM28, TRMT1, TSEN54, TTLL12, TUBA1B,
TUFM, TXNDC5, UBC, UBE2S, UCK2, USP22, VARS1, VCAN, VEGFB, WDR90, WNK2, WRNIP1, XPO6, XXYLT1, YBX3, YDJC, YY1, ZC3H7B, ZDHHC8, ZNF316, ZNF358, ZNF395, ZNF512B, ZNF703, ZNF74

Down-regulated or lower (250):
AC004057.1, ADAM19, AFF3, AHNAK2, AKR1C2, ALCAM, ALDH3A1, ANGPTL1, ANP32E, ANXA2, ANXA3, AP1S2, ARF4, ARL6IP1, ARL6IP5, ARPC5, ATP5MJ, ATP5MK, ATP6AP2, B2M, BCL2A1, BIRC3, BZW1, CALM2, CAP2,
CCDC14, CCL19, CCL22, CCL5, CCR7, CD164, CD40, CD74, CD80, CD83, CD86, CD9, CDKN3, CIITA, CLEC2D, CLIC4, CLK1, COL12A1, COX6A1, COX7A2, CRISPLD1, CRLF2, CTNNA1, CTSV, CXCL10,
CXCL11, CXCL9, CYP1B1, CYRIA, CYTIP, DAPP1, DDX5, DEK, DENND11, DEPTOR, DPY30, DUSP5, DUSP6, DYNLL1, DYNLT3, EBI3, ECT2, EIF4A2, EML4, EMP1, EPSTI1, ERH, ETV5, FAT2, FGF23,
FGFR1OP2, FKBP3, FLT3, FSCN1, FXR1, GMFB, GNG10, GOLGA8J, GOLGA8N, GOLT1B, GPR183, H3-3A, HLA-A, HLA-B, HLA-DOB, HLA-DPA1, HLA-DPB1, HLA-DQA2, HLA-DQB1, HLA-DRA, HLA-DRB1, HLA-DRB3, HMGB1, HMGN1, HMGN3,
HMGN5, HNRNPA2B1, HNRNPH1, HNRNPH3, HSP90B1, HSPA1A, IDI1, IDO1, IFI16, IFI44L, IFIH1, IFIT2, IFNL1, IFNL2, IFNL3, IL10RA, IL4I1, IL7R, IRF4, IRF8, ISG15, ISG20, ITGB1, ITGB8, JAG1,
KLF10, LAMP3, LARP7, LMBRD1, LSP1, LUC7L3, LY75, LY75-CD302, LYSMD3, LYZ, MALL, MALT1, MAP2, MAP3K14, MSANTD3-TMEFF1, MT-ATP8, MT-CO1, MT-CO3, MT-ND4, MTATP6P1, MTCO1P12, MTND2P28, MX1, MYO1G, NCKAP1,
NDUFA12, NDUFA5, NDUFA6, NDUFS5, NEURL3, NQO1, NR4A3, NRXN2, OAS1, OAS2, OAS3, P2RY10, PARP14, PARP9, PMEL, PNISR, PNRC2, PPP2CB, PSMA4, RAB2A, RAMP1, RAP1A, RASSF4, RBBP8, RGS1,
RGS10, RNFT1, ROMO1, RP11-288H12.3, RP11-632K20.7, RP11-641D5.1, RPL37A, RPL38, RPL41, RSAD2, RSRP1, SAMD9, SAMD9L, SAMSN1, SAT1, SATB1, SC5D, SCOC, SDCBP, SEC62, SEMA3A, SEMA3C, SEPTIN7, SERF2, SERPINB9,
SH3BGRL, SIGLEC1, SKA1, SKA2, SLAMF7, SNRPG, SOX6, SOX9, SPCS2, SRGN, SRP9, SRSF11, SRSF5, SS18, STARD4, STAT1, STX7, SUMO2, SVIP, SYNM, SYNPO2, TAP1, TAP2, TAX1BP1, TBCA,
TCEAL8, TGFA, TIA1, TM9SF2, TMA7, TMEM167A, TMEM263, TNFAIP3, TPT1, TRA2B, TRAF1, TRIM2, TRIM22, TWF1, UBE2B, UBE2K, UBE2V2, UBXN4, VIM, VMP1, WDFY4, XXBAC-BPG246D15.9, YWHAZ, ZBED11, ZRANB2

Study: GSE115608
